Organism: Homo sapiens
Source: Enrichr library LINCS L1000 Chem Pert
Set type: genes differentially expressed after treatment with a drug or compound
Resource: https://clue.io/

Up-regulated or higher (79):
- ACAA2 (acetyl-CoA acyltransferase 2)
- ACOX3 (acyl-CoA oxidase 3, pristanoyl)
- ACSL1 (acyl-CoA synthetase long chain family member 1)
- ADH5 (alcohol dehydrogenase 5 (class III), chi polypeptide)
- ADRA2A (adrenoceptor alpha 2A)
- ADRA2B (adrenoceptor alpha 2B)
- AK5 (adenylate kinase 5)
- AKAP1 (A-kinase anchoring protein 1)
- ALDOB (aldolase, fructose-bisphosphate B)
- AMDHD2 (amidohydrolase domain containing 2)
- APBA1 (amyloid beta precursor protein binding family A member 1)
- APOE (apolipoprotein E)
- ARFIP1 (ARF interacting protein 1)
- ARID5B (AT-rich interaction domain 5B)
- ASPH (aspartate beta-hydroxylase)
- ATP2B1 (ATPase plasma membrane Ca2+ transporting 1)
- AURKA (aurora kinase A)
- BCL6 (BCL6 transcription repressor)
- BTBD2 (BTB domain containing 2)
- BUB1 (BUB1 mitotic checkpoint serine/threonine kinase)
- C11orf71 (chromosome 11 open reading frame 71)
- CA12 (carbonic anhydrase 12)
- CASP6 (caspase 6)
- CCDC144A (coiled-coil domain containing 144A)
- CCDC25 (coiled-coil domain containing 25)
- CCDC59 (coiled-coil domain containing 59)
- CCN1 (cellular communication network factor 1)
- CCNB2 (cyclin B2)
- CENPE (centromere protein E)
- CNOT3 (CCR4-NOT transcription complex subunit 3)
- CNOT8 (CCR4-NOT transcription complex subunit 8)
- COPZ1 (coat protein complex I subunit zeta 1)
- CTSE (cathepsin E)
- CYP1A2 (cytochrome P450 family 1 subfamily A member 2)
- CYP51A1 (cytochrome P450 family 51 subfamily A member 1)
- CYTH1 (cytohesin 1)
- DACT1 (dishevelled binding antagonist of beta catenin 1)
- DBI (diazepam binding inhibitor, acyl-CoA binding protein)
- DDX4 (DEAD-box helicase 4)
- DMWD (DM1 locus, WD repeat containing)
- DNASE2 (deoxyribonuclease 2, lysosomal)
- ERG (ETS transcription factor ERG)
- ETF1 (eukaryotic translation termination factor 1)
- FBXO9 (F-box protein 9)
- GCLC (glutamate-cysteine ligase catalytic subunit)
- GPER1 (G protein-coupled estrogen receptor 1)
- HS3ST3A1 (heparan sulfate-glucosamine 3-sulfotransferase 3A1)
- IDH3B (isocitrate dehydrogenase (NAD(+)) 3 non-catalytic subunit beta)
- IFI44L (interferon induced protein 44 like)
- IFNA2 (interferon alpha 2)
- IFT81 (intraflagellar transport 81)
- IL16 (interleukin 16)
- ITGB4 (integrin subunit beta 4)
- KATNA1 (katanin catalytic subunit A1)
- LAP3 (leucine aminopeptidase 3)
- LGI1 (leucine rich glioma inactivated 1)
- NOX1 (NADPH oxidase 1)
- NPHP4 (nephrocystin 4)
- NPRL3 (NPR3 like, GATOR1 complex subunit)
- NRP1 (neuropilin 1)
- NXT1 (nuclear transport factor 2 like export factor 1)
- PDE4DIP (phosphodiesterase 4D interacting protein)
- PKLR (pyruvate kinase L/R)
- PLS1 (plastin 1)
- PRCP (prolylcarboxypeptidase)
- PREPL (prolyl endopeptidase like)
- PYGL (glycogen phosphorylase L)
- RASGRF1 (Ras protein specific guanine nucleotide releasing factor 1)
- SHTN1 (shootin 1)
- SLC5A6 (solute carrier family 5 member 6)
- SORBS3 (sorbin and SH3 domain containing 3)
- SOS2 (SOS Ras/Rho guanine nucleotide exchange factor 2)
- TBC1D1 (TBC1 domain family member 1)
- TDP2 (tyrosyl-DNA phosphodiesterase 2)
- TIPARP (TCDD inducible poly(ADP-ribose) polymerase)
- TRIM13 (tripartite motif containing 13)
- UBQLN2 (ubiquilin 2)
- UBR7 (ubiquitin protein ligase E3 component n-recognin 7)
- ZNF10 (zinc finger protein 10)

Down-regulated or lower (68):
- AAK1 (AP2 associated kinase 1)
- ABCC3 (ATP binding cassette subfamily C member 3)
- ADAMTS2 (ADAM metallopeptidase with thrombospondin type 1 motif 2)
- AGPAT4 (1-acylglycerol-3-phosphate O-acyltransferase 4)
- AKT1 (AKT serine/threonine kinase 1)
- ALDOB (aldolase, fructose-bisphosphate B)
- APOA1 (apolipoprotein A1)
- ARHGAP19 (Rho GTPase activating protein 19)
- ARHGAP22 (Rho GTPase activating protein 22)
- ARHGAP35 (Rho GTPase activating protein 35)
- ARTN (artemin)
- ASS1 (argininosuccinate synthase 1)
- ATP2C1 (ATPase secretory pathway Ca2+ transporting 1)
- BAHD1 (bromo adjacent homology domain containing 1)
- BCR (BCR activator of RhoGEF and GTPase)
- BGN (biglycan)
- BHLHE40 (basic helix-loop-helix family member e40)
- BNC2 (basonuclin zinc finger protein 2)
- C6orf62 (chromosome 6 open reading frame 62)
- CARMIL1 (capping protein regulator and myosin 1 linker 1)
- CCDC81 (coiled-coil domain containing 81)
- CD209 (CD209 molecule)
- CDHR1 (cadherin related family member 1)
- CDK6 (cyclin dependent kinase 6)
- CDKN2D (cyclin dependent kinase inhibitor 2D)
- CFLAR (CASP8 and FADD like apoptosis regulator)
- CHD5 (chromodomain helicase DNA binding protein 5)
- CIB2 (calcium and integrin binding family member 2)
- COG7 (component of oligomeric golgi complex 7)
- COX7A2 (cytochrome c oxidase subunit 7A2)
- COX7B (cytochrome c oxidase subunit 7B)
- CREB1 (cAMP responsive element binding protein 1)
- CREM (cAMP responsive element modulator)
- CXCR1 (C-X-C motif chemokine receptor 1)
- DKK3 (dickkopf Wnt signaling pathway inhibitor 3)
- DNASE1L1 (deoxyribonuclease 1 like 1)
- DNPH1 (2'-deoxynucleoside 5'-phosphate N-hydrolase 1)
- DOCK6 (dedicator of cytokinesis 6)
- DPY19L2P2 (DPY19L2 pseudogene 2)
- ERLIN1 (ER lipid raft associated 1)
- FAM234B (family with sequence similarity 234 member B)
- FDFT1 (farnesyl-diphosphate farnesyltransferase 1)
- GPR22 (G protein-coupled receptor 22)
- GPRASP3 (G protein-coupled receptor associated sorting protein family member 3)
- GYS1 (glycogen synthase 1)
- HEMK1 (HemK methyltransferase 1, mitochondrial release factors N(5)-glutamine)
- HHLA1 (HHLA1 neighbor of OC90)
- HLA-DRA (major histocompatibility complex, class II, DR alpha)
- ITCH (itchy E3 ubiquitin protein ligase)
- KNOP1 (lysine rich nucleolar protein 1)
- KRIT1 (KRIT1 ankyrin repeat containing)
- L1CAM (L1 cell adhesion molecule)
- LAMB4 (laminin subunit beta 4)
- LRP3 (LDL receptor related protein 3)
- NPC1 (NPC intracellular cholesterol transporter 1)
- NUP62 (nucleoporin 62)
- OGFRL1 (opioid growth factor receptor like 1)
- PRKCI (protein kinase C iota)
- PROS1 (protein S)
- PRPF18 (pre-mRNA processing factor 18)
- PSMG1 (proteasome assembly chaperone 1)
- PTK2B (protein tyrosine kinase 2 beta)
- RAC2 (Rac family small GTPase 2)
- RNH1 (ribonuclease/angiogenin inhibitor 1)
- SH3BP5 (SH3 domain binding protein 5)
- SMC1A (structural maintenance of chromosomes 1A)
- UGCG (UDP-glucose ceramide glucosyltransferase)
- XBP1 (X-box binding protein 1)

Gene set: CPC017 A549 6H-clobetasol propionate-10.0
